Ribosome Thapsigargin Tunicamycin-Treated Ln308 GSE129757 1
Homo sapiens, Enrichr library RNAseq Automatic GEO Signatures Human

Study: GSE129757
Set type: genes differentially expressed between conditions of a GEO RNA-seq study

Up-regulated or higher (250):
DDIT4, IARS1, OR4F14P, SUCO, RP11-638I2.10, ABITRAM, ARFGAP3, DNAJB9, ZCCHC8, AC073063.10, MANF, NFE2L1, TAS2R63P, UQCC6, H1-0, SNX22, TMEM41B, KIAA0040, XPOT, PMAIP1, RP11-212D19.4, MIER1, FABP7P1, SHCBP1, SLC25A25,
KLF4, RP11-114F3.5, TIPARP, TTC41P, PSPH, EZH2, FBXW7, PNMA5, CRIPTOP7, RP1-99E18.2, ATP6V1C2, USP53, ZBTB43, APOBEC4, CARHSP1, ASNS, ARFGAP2, RP11-378G13.2, TIMM44, RP11-423E7.1, CIITA, MYH15, SHMT2, OR4G2P, OSER1,
AHR, OR4F28P, PCED1B, ATF4, HSPA5, PIM2, RPL23AP50, DEPDC7, TUT7, TRIB3, GABARAPL1, RBM39, C7orf57, SELENOK, SRA1, SLC1A4, GCC1, MTND5P2, AC079807.3, ASF1A, APOLD1, EIF2AK3, ERRFI1, MTCYBP3, AC079781.5,
ZC3H7A, TMTC2, ZNF267, XBP1, CTH, AARS1, KBTBD2, PELI1, CHAC1, METTL4, PPP1R14C, EIF1B, RP11-211A18.1, HLA-DRB4, COX19, ZFP69B, GADD45A, RAB39B, NARS1, CDC6, ADAMTS17, OR4F4, SRSF10P1, CATSPER2P1, RCAN1,
MEX3C, GCNT1P3, EIF2S2, THAP10, MIS12, RP11-667M19.4, ZBTB5, ZNF644, DDIT3, LURAP1L, NPM1P26, RP1-168P16.3, TUBE1, STX5, GRPEL2, USP6NL, BACH1, ABHD5, NFE2L2, INO80, PID1, STT3B, MARS1, EDA2R, TULP3,
PDE4B, SLC38A2, RUMY1, RP11-128A6.3, COXFA4L2, SLITRK6, PYROXD1, TUFT1, SPATA31G1, PSAT1, MDM2, TTC39B, AC073052.1, EPC2, LRIF1, ZNF274, STIL, KIF2C, DDX59, DDR2, RP11-119H12.4, RAPGEF6, COQ10B, HMGB1P21, C1GALT1,
SLC3A2, MAPK6, RNF139, DCUN1D3, HTR7, RP11-290L7.3, CYB5D1, SKA1, H2AC21, IL23A, HERPUD1, ASNSP1, SLC35B1, ATF3, GARS1, SDF2L1, SAP30BP, RPS5P3, E2F7, STARD4, RP11-437B10.1, DNAJC19P5, ELOCP31, MANSC1, ZNF587P1,
SLC7A11, PRPS1P2, CHD2, VEGFA, KDM6A, ETV5, CCL20, DNAJB5, CCN6, UPP1, BRD2, TRIM26, CDK2AP2, RAB2B, RP11-6C10.1, OR4F15, TMED7, PLRG1, CISD2, CDC42EP3, SMN1, ZNF829, MCTP1, AC008074.1, PRDX3P1,
STT3A, CARS1, MTHFD2, LIN52, GOT1, EPRS1, TARS1, DNAJB11, CALR, TMEM263, PRR13P2, CEBPG, PPP1R15A, SERTAD3, BHLHE40, PHLDA1, LONRF2, GPT2, DOCK3, IFRD1, TGIF1, AC140725.8, TRA2A, GNE, RP11-65N13.6,
DUSP6, OR4F13P, PEX5L, MAP3K9, ZNF697, DRC8, INTS7, MBNL2, YARS1, BCL10, LRRTM2, SDE2, SPAG7, PLEKHG1, H3C11, ELL3, HSD17B7, TIFA, CDRT15P14, PIGHP1, HSPA13, SESN2, SPTY2D1, ARHGEF2, JMJD1C

Down-regulated or lower (250):
ABCC5, ABHD17C, AC007394.3, AC008264.4, AC011043.2, AC011841.1, AC068279.3, AC069542.1, AC103564.6, ACTG1P15, ACTN3, ADAMTS12, ADAMTS8, AGGF1P2, AL137164.1, AL513122.1, AMER1, ANO7, ANO7L1, AQP1, ARHGEF34P, ARVCF, ASCL5, ASPRV1, BCRP2,
BCRP3, BEND3, BMPER, BOC, BRCC3P1, C10orf105, C10orf95, C17orf107, CARMIL2, CATSPERT, CBX2, CBY3, CD1D, CEBPA, CETP, CGB7, CH507-9B2.1, CHRNA3, CIMAP2, CLEC20A, CPNE5, CRACDL, CRIP1, CROCCP3, CTC-295J13.3,
CTD-2353N24.1, CTD-2542C24.14, DBN1, DGAT2, DLEC1, DRC11L, DUSP5P1, EDAR, EDARADD, EFNA2, EFNB1, ELOA3P, EPN3, EVC2, EVL, FAM167B, FAM201B, FAM43B, FAM78A, FOXE3, FPR2, GARIN6, GARNL3, GATA2, GCNT1,
GCNT4, GDPD3, GFRA1, GJA5, GLP2R, GPR157, GPR17, GPR171, H3-4, HMGB4, HMGN2P38, HNRNPA3P10, HOXA9, HOXB2, HSPA12B, HSPB7, IL27RA, IMPA1P1, INHBB, ITPRIPL1, JPH1, JPH2, KCNH4, KCNIP3, KCNJ9,
KCNMB4, KCTD12, KDF1, KLHL32, LHX6, LIMS2, LLNLR-304A6.2, LPCAT4, LRCOL1, LRFN1, LRRC37A11P, MAP6, MCIDAS, MEX3A, MGAT3, MNX1, MORF4L2P1, MRGPRF, MUC4, MYBPH, MYO7B, NAALADL1, NDP, NFE2L3P1, NRXN2,
NT5C3AP1, NTF4, NUTM1, ONECUT1, OR7E117P, OTX1, P2RY13, P2RY14, PAQR7, PAQR9, PAX9, PCDHA13, PCDHA7, PGAM1P10, PIGFP2, PITX1, PKDCC, PKDREJ, PLCB2, PLEKHG3, PODN, POTEM, PPARGC1B, PPP1R26, PRMT1P1,
PRRX2, PRTG, PSG7, PTGER3, PTP4A3, PTX4, PWWP2B, PYCARD, R3HDML, RAB40B, RAB44, RASD2, RASL11A, REM1, RFPL2, RGS4, RIMBP3, RP1-169K13.3, RP11-119H12.1, RP11-122L4.2, RP11-140C5.3, RP11-15J10.8, RP11-15J10.9, RP11-178C3.8, RP11-308D16.1,
RP11-30B1.1, RP11-334E6.2, RP11-420B22.2, RP11-434D2.9, RP11-436M15.1, RP11-446E24.4, RP11-46I1.2, RP11-483M24.2, RP11-556O9.4, RP11-640N20.6, RP11-751K21.1, RP11-8H2.1, RPL13AP17, RPL21P23, RPL7P39, RSPH6A, S1PR5, SAMM50P1, SAXO1, SCN5A, SEMA3F, SEPTIN5, SERTM1, SGO1P1, SIMC1,
SIX1, SLC5A10, SNHG28, SNX31, SOAT2, SPINK6, SRRM1P3, SRRM3, STPG3, STPG4, SUSD4, SYCP3, SYT6, SYT7, TAGLN2P1, TAS2R3, TBX10, TFEB, TGFB3, TGIF2, THUMPD3P1, THY1, TKTL1, TMEM102, TMEM131L,
TMEM151A, TMEM169, TNRC18P1, TOX, TRAF5, TRARG1, TRIM67, TRPC3, USP2, VAX2, WIPF3, XKRX, YPEL4, ZBTB42, ZC3HAV1L, ZIC2, ZNF318, ZNF581, ZNF607, ZNF683, ZNF71, ZNF710, ZNF74, ZNF775, ZNF792
